Altretamine-13 mg/kg in Corn Oil-Rat-Liver-0.25d
Rattus norvegicus, Enrichr library DrugMatrix

Set type: genes differentially expressed in rat or human cells and tissues after a compound
Resource: https://ntp.niehs.nih.gov/drugmatrix/

Up-regulated or higher (330):
Aadat Abcb11 Acaa1b Acadvl Acly Acp3 Acsl4 Adamts1 Adora3 Adra2b Adss2 Agxt2 Ahcy Aif1 Aifm1 Akap4 Akr1c14 Akr1d1 Alas1 Alb Aldh6a1 Amacr Amfr Ang Ankrd13c
Anpep Aox1 Apcs Apoa5 Arhgap21 Arl1 Tat Atp1b1 Atp5f1a Atp5f1c Atp5mc1 Atp5mf Atp6v0b Azgp1 Baat Bach1 Banf1 Bnip3l Btf3 C1s C2 C3 C4bpb Ca3 Ca5a
Cavin3 Ccl22 Cd74 Cdc50a Cdo1 Cdv3l1 Chdh Chpt1 Cib1 Cmc1 Col18a1 Copb2 Cpeb4 Ctbs Cul3 Cxcl12 Cyb5a Cycs Cyp1a2 Cyp2c22 Cyp2c6 Cyp3a18 Cyp7a1 Dapk1 Depp1
Dgat2 Dhtkd1 Diaph1 Uox Dpagt1 Dpp4 Dpyd Dus1l Ece1 Eci3 Ei24 Eif2s1 Eif2s2 Eif3h Eif4a1 Eif5 Emc3 Enpep Erap1 Erlin1 Etfb F10 F5 Fabp1 Fads2
Fam120a Fam162a Fam91a1 Fbxo11 Fcna Fmo1 Fmo5 Fndc3a Fth1 Fuca1 Furin Gbe1 Gc Gck Gdf11 Gdf15 Gdi2 Gk Glod5 Glul Gne Gnmt Grhpr Gspt1 Gsta3
Hand1 Hdac1 Hexa HIAT1 Hmga2 Hmgcr Hp Hprt1 Hsd17b2 Hspa5 Hspa8 Iah1 Icam1 Ifrd1 Il6r Inhbe Irak1 Isca2 Itga7 Itih3 Itih4 Kat2b Kdelr2 Khk Kif2c
Klf15 Pnp Klkb1 Larp4b Ldhd Lgals8 Lipc LOC685548 Lrp1 Lsm14a Lsr Lypla1 Mag Man1a1 Map2k5 Marchf6 Mat1a Mdh2 Minpp1 Mpnd Mrpl32 Mrpl53 Mrps18b Mrps28 Mst1
Mtarc2 Mtss1 Myh9 Naxd Ndufb7 Nedd4 Nit1 Nit2 Nlgn2 Nlrp6 Nop10 Nptxr Nr1h4 Nrbp2 Nudt4 Nupr1 Oplah Orm1 Pabir1 Pah Pck1 Pex5 Pfdn1 Pfkfb1 Pitpnb
Pkdcc Pmpca Pnpt1 Pc Pon1 Pon2 Popdc2 Ppcs Ppp1ca Ppp1r3c Ppp2cb Ppp4r3a Prdx1 Prkd3 Proc Prodh1 Prph Psmb4 Psmd3 Psmd4 Psme1 Psme2 Pth2r Pts Pxmp2
Pxmp4 Ran Rarres2 Rbbp6 Rbbp7 Rbis Rdh7 Reep6 Retreg1 Retsat Rida Rmnd5a Rnase4 Rnf10 Rnf128 Rpl29 Rpl32 Rpl35a Rps15 Rps17 Rps19 Rps3a Rps7-ps20 Rtl8a Sar1b
Sc5d Scp2 Sds Selenoi Selenop Septin2 Serp1 Serpina10 Serpina11 Serpina3c Serpina3m Serpina3n Serping1 Sert1 Slc10a1 Slc19a2 Slc22a18 Slc37a4 Slc38a3 Slc66a2 Slc8a2 Slco2b1 Smpdl3a Snrnp200 Sorbs1
Sparc Srd5a1 Srsf5 St3gal6 Stac3 Stard10 Stat2 Stbd1 Stmp1 Stt3b Sult1a1 Sult1b1 Sult1e1 Sult2a1 Tcp1 Tent4b Tm9sf2 Tmcc2 Tmed7 Tmed9 Tmem134 Tmem150a Tmem176a Tmem205 Tmem38b
Tmpo Tmt1a Tnfrsf1a Tor1a Tpsb2 Tpt1 Trak1 Trpm7 Tsku Tspan12 Tst Uba2 Ubl3 UGT1A6 Upb1 Uqcrh Uso1 Usp3 Usp38 Vmp1 Vtn Wapl Xylb Yars1 Ybx1
Ywhag Zeb1 Zfp189 Zfp354a Zfp638

Down-regulated or lower (270):
Acsl1, Sdf4, Adra1b, Dio1, Adi1, Phb2, Decr1, Uqcrc2, Gckr, Apoe, Bkgd, Ak3, Slc25a10, S100a16, Canx, Micos10, Hrg, Ccr5, Cpt1a, Gucy1b2, Acp2, Il1rap, Slco1a1, Rab29, Maob,
Cyp51, Mrpl15, RGD1561181, Atrn, Slc25a20, Lias, Nrep, Shmt2, Nr1i2, Ccl6, Tmem97, Selenof, Rab11b, Psme4, Ctsf, Rpl10a, Acads, Anp32a, Zfyve21, Osgin1, Rack1, Cdc42, Otc, Nedd8, Bzw1,
Plpp3, Mtarc1, Calm2, Hsd17b6, Adh4, Gstt3, Snrnp25, G6pc1, Qprt, Kcna2, Ssr2, Sumo3, Sypl1, Ndufb11, Pigr, Aldh3a2, Cstb, Park7, Sdf2l1, Tmed10, Abat, Gsta2, Rab5if, Mrpl17, Swi5,
Stap2, Mterf4, Pdia4, Pgk1, Ldhal1, Prodh2, Cela1, Trap1, Mrfap1, Avpr1a, Atp5mc2, Rbp1, Cyp2e1, Slpi, Fah, RGD1565889, Nsdhl, Csad, Smad5, Atp5pb, Ssr3, Dhrs3, Ebpl, Txn1, Mrps12,
Cd63, Fahd2a, Fabp7, Tardbp, Degs1, Sdhd, Mgst1, Cyp2a2, Acadm, Dstn, Rab11a, Gstm1, Asic3, Tubb4b, Hsd3b7, Afg3l2, Pdk2, Rpsa, Ephx1, Sccpdh, Psma6, Atp5mc3, Katnbl1, G0s2, Tmem183a,
Use1, Kank1, Cyp2f4, Acyp1, Kynu, Urah, Polr2f, Herpud1, Lmbrd1, Acadl, Haao, Tmbim6, Zfp36l1, Rcbtb2, Ppa1, Apoa2, Apoc1, Tprg1l, Tollip, Crym, Ugdh, Cpb2, Adhfe1, Acaa2, Ube2b,
Smpd1, Cp, Tmed2, Hspe1, Atp5f1d, Tacr1, Slc39a4, Slc27a2, Dpys, Crot, Sigmar1, Hao2, Slc16a1, Rpl23, Serpind1, Pgrmc1, Smim14, Scoc, Psmb3, Adipor2, Bckdhb, Hmgcs1, Rad23b, Gjb1, Msrb1,
Pmvk, Dcxr, Arg1, Coa5, Lman1, Ptpa, Cmpk1, Pdia3, Slc25a25, Etf1, Clpx, Echs1, Prdx4, Cth, Wbp1l, Tbca, Mrps5, RGD1565157, LOC498277, Mrps23, Asgr1, Cox14, Pemt, Macroh2a1, Lamp2,
Cideb, Anapc5, Vkorc1, LOC120101643, Spp2, Ctsc, Ssna1, Akr1c3, Fgb, Msmo1, Ppp2r1b, Sub1, Notch2, Apoa1, Clec4f, Bmp1, P4hb, Timm23, Nfe2l2, Pacc1, Ndufb8, Mif, Lrba, Adora1, Dnase1l3,
Cxxc5, Rnf5, Rps6, Rpl6, Rdh16, Rnls, Lage3, Ankrd46, Acox2, Polr2c, Vdac2, Gamt, Cept1, Gda, Ubqln1, Fads1, SULT1C1, Pecr, Uckl1, Insig2, Lhpp, Mrpl28, Adh1c, Rpl12, Emc10,
C18h18orf32, Ldha, Dnpep, Hibadh, Cnppd1, Ftcd, Hoga1, Cox5a, Got2, Comt, Cops9, Hadh, Tmem14c, Txnip, Cyp2c11, Unc5a, Sod1, Ddx6, Rps20, Lypla2
